Gene set: Crispr Non-Canonical Nucleosome Baf GSE129846 6
Species: Mus musculus
Database: Enrichr library RNAseq Automatic GEO Signatures Mouse
Study: GSE129846
Set type: genes differentially expressed between conditions of a GEO RNA-seq study

Up-regulated or higher (250):
Abce1, Acp1, Adarb1, Adgrl1, Aimp1, Ak6, Angptl2, Ap3s1, Apex1, Asns, Atf4, Atp5mf, Atp5po, Basp1, Bcat1, Bzw2, C1qbp, Cars1, Ccl3, Ccl4, Cct2, Cct3, Cct5, Cct7, Cct8,
Cdca7, Cinp, Cks2, Clpb, Cnn3, Cox17, Cox7b, Cth, Ctps1, Ddit3, Ddx1, Ddx3y, Dkc1, Dut, Eef1b2, Eef1d, Eef1g, Egln3, Egr1, Egr2, Eif2b3, Eif2s1, Eif2s2, Eif2s3y, Eif4e,
Eif4ebp1, Eno2, Epcip, Ezh2, Fabp5, Farsb, Fbl, Galk1, Gars1, Gatm, Rgs16, Glrx3, Gm10052, Cycs, Gm10275, GM11518, Gm15387, Gm15500, Gm28661, Gm29216, Gm7206, Gm7536, Gnl2, Got1, Grip2,
Gsto1, Hax1, Hint1, Hmgb2, Hmgn1, Hmgn5, Hnrnpa1, Hnrnph1, Cpd, Hspa5, Hspa9, Hspd1, Hspe1, Iars1, Impdh2, Ipo5, Ipo7, Irf8, Itm2a, Kdm5d, Las1l, Ldhb, Lig1, Lmnb1, Lta,
Lyar, Mars1, Mcm7, Metap1, Micos10, Atr, Morf4l2, Mrpl13, Mrpl23, Mrps10, Mt1, Mt2, Mtf2, Mthfd1, Mthfd2, Myb, Nap1l1, Nars1, Ndufa9, Nhp2, Nme1, Nme2, Noazfp, Noc2l, Nolc1,
Nop56, Npm1, Tec, Nsun2, Nucleolin, Odc1, Pa2g4, Pabpc4, Pals2, Pebp1, Phgdh, Pla2g12a, Plek, Plxna3, Pno1, Polr1h, Prelid3b, Psat1, Psma7, Psmb7, Psph, Ptma, Lars1, Ptprs, Rabggtb,
Ran, Ranbp1, Rbbp7, Rbpj, Rcc2, Rpl10, Rpl10a-ps1, Rpl11, Rpl14-ps1, Rpl15, Rpl17-ps9, Rpl18a, Rpl21, Rpl23, Rpl26, Rpl27a, Rpl3, Rpl30, Rpl31, Rpl32, Rpl35, Rpl35a, Rpl36, Rpl36a-ps2, Rpl36al, Rpl36a,
Rpl37, Rpl38, Rpl39, Rpl8, Rplp1, Rplp2, Rps15a, Rps16, Rps2, Rps23-ps1, Rps25, Rps26, Rps27a, Rps29, Rps8, Rpsa, Sdad1, Sec61g, Selenoh, Sem1, Set, Sgk1, Spp1, Shmt2, Slc25a5,
Slc35d3, Slc39a8, Slc4a11, Slc5a3, Slc7a1, Slc7a5, Smox, Smyd3, Snrpa1, Snrpd2, Snrpf, Snrpg, Snu13, Sod1, Srsf7, Ssrp1, St13, Stk38l, Stoml2, Supt3, Syce2, Tars1, Tbc1d31, Tcp1, Tfrc,
Tgm2, Thg1l, Thoc7, Timeless, Tipin, Tnfrsf8, Tomm20, Tubb2b, Tube1, U2af1, Uap1, Ube2e1, Uchl3, Uhrf1, Umps, Uqcrq, Uty, Vldlr, Wdr43, Xpot, Yars1, Ybx1, Ybx3, Zfas1

Down-regulated or lower (250):
9930111J21Rik1, 9930111J21Rik2, Aak1, Abcg1, Abhd2, Ablim1, Add3, AI467606, Akap13, Akna, Ankrd44, Arap2, Arhgap31, Arhgap45, Arhgef1, Arhgef11, Arhgef18, Arid5b, Arl4c, Atf7ip, Atp10d, Atp2a3, Atp8b4, B4galt1, Bach2,
Baz2a, Bcl2l11, Bcl9l, Bin2, Btg2, Cacnb1, Cblb, Ccr2, Cd27, Cd48, Cd52, Cd8a, Cd8b1, Cdc25b, Cdc42se1, Cdipt, Cic, Cmip, Cxcr3, Cyth1, Dennd1c, Dgka, Dnah8, Dok2, Drc1,
Dtx3l, Dusp7, E2f2, Ecm1, Eeig1, Elf4, Ep300, Evl, Fam53b, Fam78a, Flt3l, Foxk1, Foxo1, Frmd5, Fry, Fut8, Gata3, Gbp2, Gbp4, Gbp7, Gbp8, Glipr2, Gm26992, Gm8797, Gna15,
Gpld1, Gpr146, Gpsm3, Gramd4, Gvin-ps6, Gvin1, Gvin2, Gvin3, Gvin4, Gzma, Gzmb, Gzmc, H2-T24, H3f3c, Hipk2, Hsd11b1, Ifi203, Ifi206, Ifi209, Ifi47, Ifitm1, Ifitm3, Ifnar1, Ighm, Il18rap,
Il1rl1, Il2rb, Il2rg, Ipcef1, Irf2, Irf9, Irgm1, Irgm2, Itga6, Itgae, Itgb3, Itgb7, Itpkb, Jaml, Kat2b, Kat6a, Kbtbd11, Kdm2a, Kif21b, Klf13, Klf2, Klf3, Klrk1, L1cam, Laptm5,
Lbh, Lfng, Lgals3, Lgals3bp, Lrrc32, Lrrc8c, Lsp1, Ly6c1, Ly6e, Macf1, Madd, Map3k1, Map3k5, Map6, Mark2, Mov10, Ms4a4b, Ms4a6b, Mtmr3, Mxd1, Mxd4, Myadm, Myo1f, Nbeal2, Nfatc2,
Nipal3, Nlrc5, Nrp1, Nsd3, Oas3, Osbpl3, Osbpl5, Pag1, Parp14, Parp4, Pbxip1, Pcyt1a, Pde2a, Pglyrp1, Pglyrp2, Pik3cd, Pik3r1, Pik3r5, Pim2, Pnrc1, Ppm1h, Ppm1l, Ppp1r18, Ppp1r9b, Prex1,
Prkcq, Prrc2b, Ptk2b, Ptpn13, Ptpn9, Rap1gap2, Rasa3, Rasgrp1, Rasgrp2, Rcsd1, Resf1, Rgs14, Rigi, Rin3, Ripor2, Rnasel, Zfp36, Rnf213, Rnf44, Runx3, S100a4, S100a6, S1pr1, S1pr4, Samhd1,
Sbk1, Sell, Selplg, Sla, Setd1b, Sfxn3, Sh2d3c, Sike1, Ski, Sla2, Slc12a6, Slc43a2, Slc44a2, Slfn1, Socs3, Spn, Add1, Ssh2, Stk10, Sun2, Syt11, Tapbp, Tcp11l2, Tent5a, Tet3,
Tgfbr2, Tgtp1, Tgtp2, Tmem63a, Tmem64, Tnfrsf22, Tnfrsf26, Tnrc6b, Tor1aip1, Trbc2, Trib2, Trim56, Txnip, Ube2h, Vps13c, Vps37b, Vsir, Wipf1, Wnk1, Ypel3, Zbp1, Zdhhc18, Zfp217, Znfx1, Zscan29
